# LJP006 HS578T 3H-PD-173074-0.12

Organism: Homo sapiens
Source: Enrichr library LINCS L1000 Chem Pert
Set type: genes differentially expressed after treatment with a drug or compound
Resource: https://clue.io/

Up-regulated or higher (38):
- ABHD4 (abhydrolase domain containing 4, N-acyl phospholipase B)
- AGR2 (anterior gradient 2, protein disulphide isomerase family member)
- ALDH3A2 (aldehyde dehydrogenase 3 family member A2)
- ANPEP (alanyl aminopeptidase, membrane)
- ATP10B (ATPase phospholipid transporting 10B (putative))
- CDKN1B (cyclin dependent kinase inhibitor 1B)
- CEACAM5 (CEA cell adhesion molecule 5)
- CEACAM6 (CEA cell adhesion molecule 6)
- CEACAM7 (CEA cell adhesion molecule 7)
- CFI (complement factor I)
- CLIC5 (CLIC family member 5)
- CXCL5 (C-X-C motif chemokine ligand 5)
- DMBT1 (deleted in malignant brain tumors 1)
- EPB41L3 (erythrocyte membrane protein band 4.1 like 3)
- EPS8 (EGFR pathway substrate 8, signaling adaptor)
- FABP1 (fatty acid binding protein 1)
- FCGBP (Fc gamma binding protein)
- GALNT12 (polypeptide N-acetylgalactosaminyltransferase 12)
- GLS (glutaminase)
- GPA33 (glycoprotein A33)
- GSTT1 (glutathione S-transferase theta 1)
- ID2 (inhibitor of DNA binding 2)
- IGFBP5 (insulin like growth factor binding protein 5)
- LGALS4 (galectin 4)
- LRP4 (LDL receptor related protein 4)
- MAOB (monoamine oxidase B)
- NELL2 (neural EGFL like 2)
- NRN1 (neuritin 1)
- OLFM4 (olfactomedin 4)
- PDZK1IP1 (PDZK1 interacting protein 1)
- PIP5K1B (phosphatidylinositol-4-phosphate 5-kinase type 1 beta)
- PLA2G2A (phospholipase A2 group IIA)
- PLCB4 (phospholipase C beta 4)
- S100A10 (S100 calcium binding protein A10)
- SATB2 (SATB homeobox 2)
- SLC39A8 (solute carrier family 39 member 8)
- SPP1 (secreted phosphoprotein 1)
- WNT5A (Wnt family member 5A)

Down-regulated or lower (23):
- H1-0 (H1.0 linker histone)
- GNG11 (G protein subunit gamma 11)
- RFTN1 (raftlin, lipid raft linker 1)
- CHN1 (chimerin 1)
- CSRP2 (cysteine and glycine rich protein 2)
- CLU (clusterin)
- FOSL1 (FOS like 1, AP-1 transcription factor subunit)
- WASHC4 (WASH complex subunit 4)
- DKK1 (dickkopf Wnt signaling pathway inhibitor 1)
- DUSP6 (dual specificity phosphatase 6)
- TNNT1 (troponin T1, slow skeletal type)
- PTGDS (prostaglandin D2 synthase)
- QDPR (quinoid dihydropteridine reductase)
- PMAIP1 (phorbol-12-myristate-13-acetate-induced protein 1)
- ARHGAP29 (Rho GTPase activating protein 29)
- SMURF2 (SMAD specific E3 ubiquitin protein ligase 2)
- JUN (Jun proto-oncogene, AP-1 transcription factor subunit)
- ITGB1BP1 (integrin subunit beta 1 binding protein 1)
- TBC1D9 (TBC1 domain family member 9)
- KLK7 (kallikrein related peptidase 7)
- SNAP25 (synaptosome associated protein 25)
- MAN1A1 (mannosidase alpha class 1A member 1)
- GULP1 (GULP PTB domain containing engulfment adaptor 1)
